Organism: Homo sapiens
Source: Enrichr library RNAseq Automatic GEO Signatures Human
Set type: genes differentially expressed between conditions of a GEO RNA-seq study

Up-regulated or higher (250):
IPO9, DELEC1, SEMA4B, TMEM45A, DESI2, ZNF335, CDK4, RAP1GAP2, FNBP4, AHR, ORAI2, MED9, ARHGAP45, VTI1B, RND3, EIF3I, CACNA1A, BAHCC1, SPINT2, LSR, UQCC4, USP10, G6PD, H3C2, CTSB,
CDK12, KPNA5, CNTROB, PARVA, POFUT4, ELAC2, PPARGC1B, TRUB2, PAQR5, CCT7, ZNF598, RCE1, THBS1, CYTH2, RLIM, LMAN2, FAU, SRD5A3, GNA12, DAP, PM20D2, AAGAB, CLCN2, SAFB, WBP1L,
KIF1B, HMGA2, PSAT1, POLR2E, ATOSB, TP53INP1, FBXO28, FASTK, MLLT6, EIF3J, ZNF200, C1orf52, IRGQ, SLC25A6, GBE1, SRRM2, YTHDF3, FCGR2A, TBC1D14, TOB1, CCND1, RP1-34B20.21, ICE1, AMOTL1, DRC8,
TAF6L, FAT1, VIM, HNRNPA3P6, TFIP11, VASP, XPO7, NBPF1, TIMM8B, TPD52L2, JAG1, SMC1A, MARK4, MON1B, H2AC19, ZNF318, GMEB1, RTN2, H4C5, HMGB3, BCL7B, VPS53, MDC1, MCM5, PRKCA,
MSH6, SOCS6, ISYNA1, SLC25A36, H2AC21, G3BP2, NPIPB3, CYTH3, ATP5F1E, HES4, NOTCH2NLA, KIF7, AHCTF1, MITD1, CPT2, HSPA9, BBC3, SART3, GEM, EVA1B, ZNF564, DNAJC7, DPM1, NDUFS5, SH3GLB1,
HIP1R, MTHFR, NF1, FANCD2, AP3D1, PLOD3, AOPEP, VTI1A, TMEM179B, FOXRED1, FERRY3, KCTD15, HSPB1, RFLNB, NEK7, RASEF, TRAPPC10, STK11, LGALS8, BRD1, ARHGAP5, MON2, CFL1, EEF1D, SERINC2,
TRIM56, NT5DC2, EPB41, TNFAIP8, ARF1, EGR1, LRP6, TCF25, SETD2, SEC62, DCP2, LMTK2, GET4, SMTN, CDC42BPB, DDIT4, KBTBD2, CENPV, AACS, ZNF37A, HYOU1, SFPQ, TIAL1, SAT1, HLA-B,
LEMD2, JCAD, MAP2K2, ADSL, HOXA3, GIT2, ZNF136, CSNK2A3, YLPM1, TXLNA, TNFAIP2, KLHL36, TROAP, MAP4K5, CERT1, CEP192, CNN3, SSNA1, SH2B3, UBASH3B, HIVEP1, BMPR1A, DIP2C, ZBTB10, NCLN,
KRABD2, KLHL15, AKAP17A, TGIF1, WWTR1, USP6NL, ARF3, SRPK2, UHMK1, ID1, ELOC, APMAP, ADPRS, C2CD2L, MT1X, RBFOX2, TBCCD1, CCNY, DEPDC1, ZNF644, AKAP1, RPUSD3, PRKAA2, GIGYF1, DDX42,
MSL2, CARS2, HINFP, PTPN9, HMGA1, ZKSCAN1, RCN1, TMEM134, ANKRD33B, PHKG2, PLCB3, RPS27, ARHGAP35, DCAF16, SLC20A1, NUP50, H4C15, H4C16, RNF169, TPBG, THADA, AP3S2, NABP2, ZACN, NRF1

Down-regulated or lower (250):
ABHD17A AC010970.2 ADCY9 ALDH1B1 ALDH2 ALDH7A1 AMMECR1 ANKRD27 ANXA4 ARHGAP11A ARHGEF35 ASH2L ASPSCR1 ATP5F1A ATP5F1B ATP5MK ATP6V0B ATXN7L3B BPNT2 BRIX1 BTN3A2 C19orf48P CACYBP CAMKK2 CAPZB
CASP3 CDC5L CFAP54 CHSY1 CMBL COX5B COX7C CPSF2 CSTB CSTF1 CTNNB1 DAD1 DDX39B DESI1 DOC2A DSTN DXO EHD1 EIF3CL EIF3M EIF4A2 EMG1 ERGIC3 ETV5 EXOC7
EXOSC10 FAM133B FASLG FBRSL1 FBXO11 FEM1A FGF23 FHL2 FKBP1A FLYWCH1 GABPB1 GARRE1 GNE GNL3 GOLGA3 GPBP1L1 GPR157 GRWD1 HEATR1 HINT3 HM13 HNRNPUL1 HS6ST1 HSPA8 ILF2
IMMT IMPDH2 INO80 INTS10 IQSEC1 ISG20L2 JUNB KBTBD6 KCNJ2 KDM5C KLK10 LIMS2 LMBR1L LNPK MAPK9 MDH2 MEAK7 METTL16 METTL8 MGST1 MIF MRM3 MRPL46 MT-ATP6 MT-ATP8
MT-CO1 MT-CO2 MT-CO3 MT-CYB MT-ND1 MT-ND2 MT-ND3 MT-ND4 MT-ND4L MT-ND5 MT-ND6 MTATP8P2 MTHFD1 MTRNR2L1 MTRNR2L10 MTRNR2L12 MTRNR2L4 MTRNR2L8 MYC MYO10 MYO6 MZF1 NASP NAV3 NBPF9
NCS1 NDUFA3 NDUFA9 NDUFS8 NEDD4 NEGR1 NEK9 NEMF NOP56 NPC1 NSF NUP155 OGDH OPA1 OTUD7B PALS1 PARP6 PDP2 PFAS PGAM5 PGPEP1 PHB2 PICALM PKD1P6 PLS3
POM121 PPM1A PPP1R12A PPP4R3B PSMD1 PSME3 PYCR1 QTRT2 RAB18 RACK1 RBBP7 RBM14-RBM4 RBM26 RBM42 RBMX RGPD5 RNGTT RPL13 RPL23A RPL24 RPL3 RPL4 RPL5 RPL6P27 RPL8
RPS3A RPS4X RPS8 RSRC2 RTEL1-TNFRSF6B RUBCN SCYL2 SEH1L SENP3 SERAC1 SERBP1 SETP5 SLC20A2 SLC25A25 SLC25A28 SLC35A3 SLC35E3 SLC60A2 SLC6A8 SLTM SNAP29 SNHG32 SNX13 SPAG9 SPRY2
SRD5A1 SRSF5 STK10 SUPT5H SUPT7L TAF1D TAF4B TAGAP TBC1D9B TBK1 TFDP2 TMA7 TMC5 TMEM138 TNPO1 TOMM6 TRA2B TRAP1 TRIM27 TRMT1 TUFM TYW3 UBAP2 UBC UBXN6
VIRMA WASH3P WBP1 WDR33 WDR6 WWC1 YARS1 YWHAB YY1 ZBTB24 ZC3H4 ZDHHC3 ZNF148 ZNF24 ZNF263 ZNF302 ZNF557 ZNF561 ZNF562 ZNF587 ZNF639 ZNF696 ZNF75A ZSCAN31 ZSWIM6

Gene set: Cd95L Smallrna Cd95L 50Hrs Drosha Ko GSE102779 1
Study: GSE102779
